# LJP009 HCC515 24H-CGP-60474-3.33

Organism: Homo sapiens
Source: Enrichr library LINCS L1000 Chem Pert
Set type: genes differentially expressed after treatment with a drug or compound
Resource: https://clue.io/

Up-regulated or higher (111):
- CPD (carboxypeptidase D)
- FGFR3 (fibroblast growth factor receptor 3)
- GRIA2 (glutamate ionotropic receptor AMPA type subunit 2)
- SDC2 (syndecan 2)
- COL14A1 (collagen type XIV alpha 1 chain)
- ASAH1 (N-acylsphingosine amidohydrolase 1)
- EPCAM (epithelial cell adhesion molecule)
- GUCY1A1 (guanylate cyclase 1 soluble subunit alpha 1)
- CLNS1A (chloride nucleotide-sensitive channel 1A)
- SCG2 (secretogranin II)
- TNC (tenascin C)
- RPA3 (replication protein A3)
- PIH1D1 (PIH1 domain containing 1)
- MCOLN1 (mucolipin TRP cation channel 1)
- PSPH (phosphoserine phosphatase)
- VLDLR (very low density lipoprotein receptor)
- GUCY1B1 (guanylate cyclase 1 soluble subunit beta 1)
- G0S2 (G0/G1 switch 2)
- LPAR2 (lysophosphatidic acid receptor 2)
- RBP1 (retinol binding protein 1)
- ADD3 (adducin 3)
- FHL1 (four and a half LIM domains 1)
- C1R (complement C1r)
- CDH6 (cadherin 6)
- RBP4 (retinol binding protein 4)
- CFI (complement factor I)
- RASA1 (RAS p21 protein activator 1)
- UPF3A (UPF3A regulator of nonsense mediated mRNA decay)
- PERP (p53 apoptosis effector related to PMP22)
- SERPING1 (serpin family G member 1)
- PPBP (pro-platelet basic protein)
- ATXN1 (ataxin 1)
- SOX9 (SRY-box transcription factor 9)
- SLCO1B3 (solute carrier organic anion transporter family member 1B3)
- SERPINA1 (serpin family A member 1)
- CRISP3 (cysteine rich secretory protein 3)
- BANK1 (B cell scaffold protein with ankyrin repeats 1)
- ENPEP (glutamyl aminopeptidase)
- EGR1 (early growth response 1)
- PLS3 (plastin 3)
- AQP1 (aquaporin 1 (Colton blood group))
- DIPK1A (divergent protein kinase domain 1A)
- APOA2 (apolipoprotein A2)
- PIM1 (Pim-1 proto-oncogene, serine/threonine kinase)
- LOC388796
- IL1R2 (interleukin 1 receptor type 2)
- SPP1 (secreted phosphoprotein 1)
- CD36 (CD36 molecule (CD36 blood group))
- S100P (S100 calcium binding protein P)
- LOC339290
- GPR183 (G protein-coupled receptor 183)
- ASPN (asporin)
- FOS (Fos proto-oncogene, AP-1 transcription factor subunit)
- GATM (glycine amidinotransferase)
- PTGS1 (prostaglandin-endoperoxide synthase 1)
- NEBL (nebulette)
- TPPP3 (tubulin polymerization promoting protein family member 3)
- MXI1 (MAX interactor 1, dimerization protein)
- ADH1B (alcohol dehydrogenase 1B (class I), beta polypeptide)
- SAMSN1 (SAM domain, SH3 domain and nuclear localization signals 1)
- SLC2A3 (solute carrier family 2 member 3)
- ANGPTL2 (angiopoietin like 2)
- CFD (complement factor D)
- GPX3 (glutathione peroxidase 3)
- TSPAN5 (tetraspanin 5)
- AQP3 (aquaporin 3 (Gill blood group))
- NR4A2 (nuclear receptor subfamily 4 group A member 2)
- CLDN10 (claudin 10)
- SIK3 (SIK family kinase 3)
- KCNJ16 (potassium inwardly rectifying channel subfamily J member 16)
- STC1 (stanniocalcin 1)
- CENPE (centromere protein E)
- CST1 (cystatin SN)
- GLUD1 (glutamate dehydrogenase 1)
- PCOLCE2 (procollagen C-endopeptidase enhancer 2)
- AGT (angiotensinogen)
- IL1R1 (interleukin 1 receptor type 1)
- RGS5 (regulator of G protein signaling 5)
- NPL (N-acetylneuraminate pyruvate lyase)
- ROBO1 (roundabout guidance receptor 1)
- PMAIP1 (phorbol-12-myristate-13-acetate-induced protein 1)
- MARCHF3 (membrane associated ring-CH-type finger 3)
- TCTN1 (tectonic family member 1)
- ITK (IL2 inducible T cell kinase)
- CDKN1C (cyclin dependent kinase inhibitor 1C)
- FZD7 (frizzled class receptor 7)
- ENPP2 (ectonucleotide pyrophosphatase/phosphodiesterase 2)
- IFITM1 (interferon induced transmembrane protein 1)
- CKB (creatine kinase B)
- PDK4 (pyruvate dehydrogenase kinase 4)
- HBE1 (hemoglobin subunit epsilon 1)
- MSX1 (msh homeobox 1)
- DUSP22 (dual specificity phosphatase 22)
- ID4 (inhibitor of DNA binding 4)
- PNMA2 (PNMA family member 2)
- APOBEC3G (apolipoprotein B mRNA editing enzyme catalytic subunit 3G)
- SORD (sorbitol dehydrogenase)
- CYTIP (cytohesin 1 interacting protein)
- ZSCAN18 (zinc finger and SCAN domain containing 18)
- PLPP1 (phospholipid phosphatase 1)
- LOX (lysyl oxidase)
- CELF2 (CUGBP Elav-like family member 2)
- ADIPOQ (adiponectin, C1Q and collagen domain containing)
- NTS (neurotensin)
- HSPB8 (heat shock protein family B (small) member 8)
- ZNF331 (zinc finger protein 331)
- KCNE4 (potassium voltage-gated channel subfamily E regulatory subunit 4)
- RHOV (ras homolog family member V)
- DUSP1 (dual specificity phosphatase 1)
- DUSP10 (dual specificity phosphatase 10)
- SELENOP (selenoprotein P)

Down-regulated or lower (89):
- ABCF3 (ATP binding cassette subfamily F member 3)
- ACSL3 (acyl-CoA synthetase long chain family member 3)
- APEX1 (apurinic/apyrimidinic endodeoxyribonuclease 1)
- ATP1B1 (ATPase Na+/K+ transporting subunit beta 1)
- ATP2A2 (ATPase sarcoplasmic/endoplasmic reticulum Ca2+ transporting 2)
- BPHL (biphenyl hydrolase like)
- BTBD3 (BTB domain containing 3)
- BTG1 (BTG anti-proliferation factor 1)
- CA12 (carbonic anhydrase 12)
- CCNB2 (cyclin B2)
- CCT5 (chaperonin containing TCP1 subunit 5)
- CD164 (CD164 molecule)
- CD24 (CD24 molecule)
- CD9 (CD9 molecule)
- CDC20 (cell division cycle 20)
- CIAO3 (cytosolic iron-sulfur assembly component 3)
- CLTC (clathrin heavy chain)
- CSRP1 (cysteine and glycine rich protein 1)
- CTBP2 (C-terminal binding protein 2)
- DDX3Y (DEAD-box helicase 3 Y-linked)
- EEF1D (eukaryotic translation elongation factor 1 delta)
- EFR3A (EFR3 homolog A)
- ETV5 (ETS variant transcription factor 5)
- FBL (fibrillarin rRNA 2'-O-methyltransferase)
- FDPS (farnesyl diphosphate synthase)
- GCH1 (GTP cyclohydrolase 1)
- H2AZ2 (H2A.Z variant histone 2)
- HEATR1 (HEAT repeat containing 1)
- HERPUD1 (homocysteine inducible ER protein with ubiquitin like domain 1)
- HLA-DPA1 (major histocompatibility complex, class II, DP alpha 1)
- HLA-DRA (major histocompatibility complex, class II, DR alpha)
- HOXB7 (homeobox B7)
- HSP90AB1 (heat shock protein 90 alpha family class B member 1)
- HSPA5 (heat shock protein family A (Hsp70) member 5)
- HSPA8 (heat shock protein family A (Hsp70) member 8)
- HSPD1 (heat shock protein family D (Hsp60) member 1)
- IDH3B (isocitrate dehydrogenase (NAD(+)) 3 non-catalytic subunit beta)
- IGLV2-23 (immunoglobulin lambda variable 2-23)
- ITPKB (inositol-trisphosphate 3-kinase B)
- IVNS1ABP (influenza virus NS1A binding protein)
- JCHAIN (joining chain of multimeric IgA and IgM)
- KCTD12 (potassium channel tetramerization domain containing 12)
- KLK11 (kallikrein related peptidase 11)
- KRT10 (keratin 10)
- KRT14 (keratin 14)
- KRT17 (keratin 17)
- L1CAM (L1 cell adhesion molecule)
- LBR (lamin B receptor)
- LDLR (low density lipoprotein receptor)
- MARCKS (myristoylated alanine rich protein kinase C substrate)
- MCL1 (MCL1 apoptosis regulator, BCL2 family member)
- ME2 (malic enzyme 2)
- MKKS (MKKS centrosomal shuttling protein)
- MREG (melanoregulin)
- MRPL12 (mitochondrial ribosomal protein L12)
- NES (nestin)
- NOP56 (NOP56 ribonucleoprotein)
- NRIP1 (nuclear receptor interacting protein 1)
- OXA1L (OXA1L mitochondrial inner membrane insertase)
- PCLAF (PCNA clamp associated factor)
- PCNA (proliferating cell nuclear antigen)
- PDE4B (phosphodiesterase 4B)
- PIK3R1 (phosphoinositide-3-kinase regulatory subunit 1)
- PKM (pyruvate kinase M1/2)
- PNP (purine nucleoside phosphorylase)
- PROM1 (prominin 1)
- PSMG1 (proteasome assembly chaperone 1)
- PTPRE (protein tyrosine phosphatase receptor type E)
- RAE1 (ribonucleic acid export 1)
- RGS2 (regulator of G protein signaling 2)
- S100A7 (S100 calcium binding protein A7)
- SEPTIN9 (septin 9)
- SERBP1 (SERPINE1 mRNA binding protein 1)
- SLC38A2 (solute carrier family 38 member 2)
- SLC5A3 (solute carrier family 5 member 3)
- SNRPB (small nuclear ribonucleoprotein polypeptides B and B1)
- SOX4 (SRY-box transcription factor 4)
- SRSF1 (serine and arginine rich splicing factor 1)
- STIP1 (stress induced phosphoprotein 1)
- SYNCRIP (synaptotagmin binding cytoplasmic RNA interacting protein)
- TENT4A (terminal nucleotidyltransferase 4A)
- TOP2A (DNA topoisomerase II alpha)
- TPD52L1 (TPD52 like 1)
- TSPYL5 (TSPY like 5)
- TXLNA (taxilin alpha)
- TXNRD1 (thioredoxin reductase 1)
- USP22 (ubiquitin specific peptidase 22)
- XBP1 (X-box binding protein 1)
- YWHAE (tyrosine 3-monooxygenase/tryptophan 5-monooxygenase activation protein epsilon)
